# SOX8

Organism: Homo sapiens
Source: Harmonizome dataset CM4AI KOLF21J CRISPRi Gene Perturbation Atlas
Set type: gene perturbation
Association: gene-gene perturbation associations by differential expression of gene A following perturbation of gene B
Measurement: gene expression by RNA-seq

SRY (sex determining region Y)-box 8. This gene encodes a member of the SOX (SRY-related HMG-box) family of transcription factors involved in the regulation of embryonic development and in the determination of the cell fate. The encoded protein may act as a transcriptional activator after forming a protein complex with other proteins. This protein may be involved in brain development and function. Haploinsufficiency for this protein may contribute to the mental retardation found in haemoglobin H-related mental retardation (ART-16 syndrome). [provided by RefSeq, Jul 2008] (NCBI Entrez Gene Database, 30812)

Increased expression (276):
C1QL3, GJA3, SIX1, FMNL2, SLC6A2, AKR7L, SCGN, SIGLECL1, OR52A5, NANOS2, TMEM176B, PCDHB6, ABHD16B, RNF151, FAM3D, ERAS, CFAP45, RNF113B, MIA, SLC45A2, GZMA, TLR1, CYP3A4, C4orf17, OASL,
SLFN14, ATP13A4, ACTRT1, PNMA5, RIMBP2, LBX2, FAM216B, ATOH8, PRDM12, ASGR2, AIPL1, CRYAA, CHRNB2, CHRNB3, RNF39, LOC105378220, SLC22A7, NAA11, RFX6, SPDYE11, TKTL1, PTH2, CEP295NL, XCL1, TUBB8,
NEU4, MFAP5, TGFB3, FHL5, LRRC10B, TTLL2, YY2, OR56A5, SPATA31G1, ITPRID1, SPDYE9, RNF227, CCDC187, CRACDL, GPRASP3, PYDC5, ALPG, PHF24, GOLGA6L7, ALDOB, CLDN14, CHCT1, H1-8, PPDPFL, OR1R1,
SMIM32, TBC1D3I, FAM240C, FAM240A, DAAM2-AS1, CIMAP1B, H3C3, CIBAR2, ACP4, DNAAF6, H2BW2, CD300LF, PNLIPRP3, HTR3C, SOAT2, WNT9B, BLNK, VCX3A, ALG10B, C7orf57, MS4A13, S100G, CCR3, SPDYC, LECT2,
ZNF705A, ARMCX5-GPRASP2, OR52E5, VN1R2, MGAT4D, STMN4, STX11, MLN, SLC2A2, ABCC11, TMPRSS4, IQCF1, SRPK3, WNT16, TSPAN8, KCNT1, NUTM2F, EDN1, LCNL1, CEBPE, CDC20B, SPANXN3, ANKRD63, PTGIR, CYSLTR1,
IGFALS, ADAM7, HTR1E, TRIM50, GRIN1, CNTF, ALOX5AP, CSF3R, CALML6, SMYD1, FEZF2, APOD, APOF, TFAP2A, ENDOU, ARR3, EBF2, NIM1K, AGXT2, COX7B2, TEKT5, ERVV-1, PLA2G2C, MEIS1, CPN2,
LMX1B, LMX1A, CNGB1, TTC24, ADRA2A, GJC2, LRRC24, DMRTB1, LRRC25, CA5A, ZCCHC12, P2RX1, EPGN, BSPH1, HTR1B, MAGED4B, LYZ, PNLIP, OR14J1, GPR62, ZIM2, CTSO, SIDT1, DEFB134, ITGAM,
SLC38A11, RNF222, RNF224, PADI1, AMDHD1, PTCRA, TGM2, IFNE, IFNK, A1CF, ALLC, ANGPTL6, AHSG, GPR55, NNMT, DDX53, NUTM2B, FGF3, HIGD1C, BIN2, PITX3, CACNG3, NLRP11, MMP3, ZNF396,
LPO, BGN, GALNT9, TGFB2, SCARF1, ENKUR, FLACC1, NFE2L1, ST8SIA3, H2BC10, TGFBI, RILP, ZNF805, HSD17B13, CEP63, ZNF285, CACNB3, LAG3, TMEM191C, CTNNAL1, UPK3A, SERTM1, STRIT1, ACSM1, ARHGAP25,
IFT25, CCNL2, RASSF8, NPAS2, SLC12A6, LSM14B, NXT2, LGALS7B, ANOS1, PWWP2B, GPR108, CDK7, GDPD3, GREM1, OTOF, CD8B, RASGRP4, ADAMTS15, CENPN, SRRM4, TJAP1, LPAR5, FBXO5, SLC14A2, MAPK6,
DNAJB13, SERPIND1, SF3B2, ZNF608, UBE3A, UBE2H, BOD1L1, SLC26A11, AHDC1, CAMKK2, SAMD4B, PIPOX, RNF207, OTX1, GNRH1, C2CD2L, FAM114A2, PITPNA, ZNF383, TMEM50A, CUL4A, APMAP, SLC4A1AP, FAM162B, STUB1,
SPACA6

Decreased expression (84):
AKNAD1, CCER2, CCDC57, WSCD2, TMPRSS11F, PPP1R3A, FBXO8, IL17C, GADL1, EPSTI1, IFI27, HEPHL1, OIT3, ACOX2, MPP4, SPATA45, ABCB1, MOV10L1, SPACA9, HCK, CCDC163, GUCY2F, SCN7A, PHF13, ORM2,
POPDC3, CHRNE, AKIRIN1, LDOC1, FAM199X, RBM8A, REXO5, AK8, BTLA, H4C11, BBC3, TSSK6, S1PR5, MDFI, SLC47A2, AOC3, VWC2, ARL11, SERPINB6, STX12, ELOC, REL, SIAH1, CDC26, TMEM237,
GCC2, PDSS2, PPFIA3, TRIR, CYTIP, BEAN1, UPK1B, PSD4, G0S2, ELOVL2, SH2B1, ABHD18, TMEM107, TMEM52, HPCAL4, WDFY3, CFAP73, NOMO3, MTMR7, ARHGEF4, RTKN, RBM23, SNX12, PLEKHH1, MEF2B,
MIIP, C6orf62, KCNE5, TMEM140, VWCE, SELENOP, BIRC5, ASAP1, SKIC3
